# harmol-6022

Organism: Homo sapiens
Source: Harmonizome dataset CMAP Signatures of Differentially Expressed Genes for Small Molecules
Set type: small molecule perturbation
Association: gene-small molecule associations by differential expression of gene following small molecule perturbation
Measurement: gene expression by microarray

Increased expression (97):
NGDN, SMARCC2, MMP25, LZTS3, CDK9, ABCA1, PRKCA, MST1L, MYL4, KIF1C, DPY19L1P1, PAPPA2, TRAK1, CLK4, TBC1D2, RHBG, CGA, ARL4C, MAFF, HAP1, CD300C, G6PC2, AOC3, SBNO2, TGFB2,
STATH, SEC24D, PADI1, CCNK, PCLO, TAS2R1, CYBB, SESN1, AREG, ALDH1L1, PAX2, KCNA5, FOSL1, CDHR2, RAB40A, PTGES, COX6A2, FBLN1, ENTREP1, GPR87, PPM1B, CLBA1, OR7E47P, ACTA2, NECTIN1,
PLEKHF1, NPRL2, SCNN1A, LONP2, VGF, ITGA3, COPG2IT1, TRBC1, TCP11L1, FAS, SLC3A1, ZNF419, ZFTRAF1, LY6G6C, CATSPERB, LMTK2, APOLD1, LOC390998, CPLANE2, TSC2, RARA, ARHGEF1, IFT27, MAPK10, ZNF862,
RNASEH2B, RPL31, APBB2, PODNL1, RSL1D1, LRRC37A3, GK2, TJAP1, ZNF446, C2orf68, EPHA2, DUSP4, LIF, PEG10, GPR107, DNAJB12, H3C2, HOXA9, FBXL7, UTP25, OR1D2, N4BP2L2

Decreased expression (99):
ABCC4, ADAM23, AMH, APBB3, ARMCX5, ATAD5, BAG4, BCL11B, CARMIL1, CARTPT, CCDC186, CD82, CEBPA, CHST10, CNR2, CRIP1, CRYBB2P1, CRYBG3, CXXC4, DAPP1, DENND4A, DGCR11, DNAJC12, DNAJC17, DNAJC28,
DYRK3, EDEM1, EFNA3, ENTPD7, FBRS, FRK, FSTL3, GID4, GLCE, GNL3LP1, GSTT1, H2BC15, HMOX1, HOXA4, IFT81, INPP5J, KANSL1L, KAZALD1, KDM7A, KIAA0319L, KIF20B, KIZ, KLHL12, LHPP, LIN7B,
MAP3K5, MINDY1, MYO1F, NAG18, NDE1, NDRG1, NEDD4, NOD1, NOL8, OGFRL1, OTUB2, PCDHB3, PLEKHO1, PMCH, POLL, POLR1HASP, PRR3, PRR4, PRSS16, RAD51D, RANGRF, RCOR3, RFXAP, RHPN1-AS1, RNASEL,
SAMD9, SERGEF, SLC2A8, SNX15, SPINK5, STEEP1, STRN, TAGLN3, TBC1D17, THRAP3, TMEM121, TMPRSS3, TRAF6, TRIM25, TRMT9B, ULBP2, UPK2, VAX2, VLDLR, VNN2, WDR76, XK, ZMYM3, ZNF428
